Set: BRD-K92241728
Species: Homo sapiens
Database: Harmonizome dataset LINCS L1000 CMAP Chemical Perturbation Consensus Signatures
Set type: small molecule perturbation
Association: gene-small molecule associations by differential expression of gene following small molecule perturbation
Measurement: gene expression by L1000 assay

Increased expression (344):
PDHX DDIT3 TMEM131L PECR ALDOC TBC1D8 LIMK2 WDTC1 BECN1 CYB561 SMAD3 VPS54 APH1B BZW2 BMPR2 IDE PGRMC1 VPS26C CLPB STAT4 TESK2 SCARB1 CRLF2 MPHOSPH10 FAM174B
SLC5A5 DUSP14 HPS5 CBR4 DBT CSNK1A1 EHF AGFG1 EFNA5 TMEM184C ALDH3B1 LSS OCA2 BMP6 CHST1 ITGB2 HSPA4L TMEM132A QSER1 CHD3 MON2 APBB1 BCL6 SIPA1 FIBP
PGRMC2 MTUS1 PRSS12 APIP INTS1 CCDC6 ARHGAP26 PTPRF CXADR PHF21A TTC17 DEPP1 TASP1 SLC35E3 PHKA2 INTS11 FAM171A1 PAN2 ZNF467 GADD45G TMEM53 CPSF7 KCNQ1 MBNL1 BCKDHA
FBXL7 PTTG1IP NFKB1 SLC11A2 SLC25A16 TBC1D9B MAP3K19 USP39 SIGIRR SREBF1 CEP70 EML4 ADCY6 BCKDHB YIPF2 CTBS PTPRU POGLUT1 RARRES1 TNFAIP2 NOAZFP GMCL1 DDX50 ZBTB24 PPIG
ANKZF1 ARIH1 KIF2C FXYD3 CD8B ABCA3 SBNO2 ADGRL1 AGPAT3 PARP16 GFOD3P SLC12A7 SPAG7 KIAA0040 CD151 AQP5 ENTREP3 SECTM1 USP16 PRRG4 PRKCI PRRG1 ENTPD6 CLDN11 UBASH3A
RGP1 GIMAP5 LZTS3 AFTPH BMX AMBRA1 STON1 PEX13 SAP30 HDAC5 PIDD1 PLAAT3 TNFSF4 SOX10 TNK2 PRRX2 TMEM47 N4BP3 SMC4 RUNX3 LINC03124 SMC6 CTDSPL TMEM97 SLC23A2
TLR5 PRLR TM4SF1 SCMH1 FKBP10 KRT81 PRPF4 NTS FOXC1 PTCH2 MAST4 BIRC3 URB1 SRD5A1 USP25 ZSWIM8 UBOX5 TFRC MCCC1 ELOA ZNF451 TNFSF18 RNPEPL1 ICE2 ELF5
ARHGAP33 PRMT2IP TFCP2L1 SRP54 OPLAH NCAPD3 MICAL1 RAB17 UTP3 SSH3 SCAMP4 CRIM1 DR1 ACVR2A DKKL1 GAL3ST4 NFIX DHX57 DUSP22 ANK3 TSLIG3A CEP68 SOCS3 GP9 RNF121
ITGB8 SUMO1 EXOSC9 PHOX2B DNAL4 ATP6V1B1 PDXK H6PD SREBF2 SUOX ARFIP1 CSTF3 U2SURP CCN6 RGS4 PRAF2 PLEKHS1 CUL4B PMAIP1 ZNF580 PACS2 ARL6IP5 PRAMEF11 MTIF2 UBA5
PCGF2 RPS29 NINJ1 BST1 SMARCA5 SEC24C CPOX SEMA3A CHPT1 ACAT2 VNN2 PRKAR2B APLP1 IL13RA1 ANXA4 BACE1 PRMT2 BCL3 SLC8B1 CCDC68 KIF3C MAP9 CDK2AP1 CEP104 PPP1CB
PLCB1 LRFN4 GABRP RMND5B ROPN1B SH3TC1 SLC13A3 SMCO4 CRTC1 CBS CBR3 DPYSL2 PLA2G6 EBI3 ACADSB ZNF862 ORC2 CD9 MAN1A2 CLIP2 PIM1 AOC4P ESRRA EGR1 TOM1
ERBB3 RASSF2 VPS37C KIDINS220 FGA USP1 IFNGR2 ADAM15 BBS4 TBC1D4 NBR1 NAT10 VIPR1 SF3B2 NAXD FAF1 ERLIN1 MGAT1 TBC1D8B PRR36 ADGRB2 LRPPRC AP1AR PEPD F2R
GOLGA4 BIK RAF1 TTLL1 OXSR1 DAAM2 MBD5 TLCD3A EFS RABGGTA PBLD ZNF638 IL6ST WNT10B ATAD2B LPCAT3 CLOCK KDM4A FGFR2 PIP5K1C PTPN4 VSIG10 AQP2 RPL32 ABCE1
PLD1 DST PRPF38B FRMD8 ABCA7 KHK GNL2 RBFOX2 DHCR7 TRAFD1 SC5D IL15 PIK3R3 POU5F1B KIAA0319L PRPH2 MXD3 PSME4 LRCH4

Decreased expression (269):
H2BC12 FMOD GPX5 MAP3K9 ERGIC3 GRIA2 RTRAF VPS35 PQBP1 ZNF593 TUBB6 MYH11 YWHAZ ZCCHC4 RGS20 RHOA NFASC CEBPB SNRPF COL17A1 OR7E24 CROCCP3 NRBP1 CPA3 ST8SIA3
CSNK2B CYP2A6 CYP4A11 APEX1 TAS2R13 TBCA NDUFB4 SLC26A3 TPSAB1 ARPC3 LAMC2 EXOSC1 U2AF2 CSF2 RAB7A SSR4 ZNF410 PPARD MYL12B CADPS B3GALT5 SLC25A6 TIMM17B ITGA9 TAS2R1
DKK3 SDHB SPINK5 TEFM EDF1 DHX35 PIGT MANF USE1 TPMT BYSL PPP1R11 FZD1 GARNL3 DGKI FGF9 SLCO2A1 UBA52 ZKSCAN7 KLF2 PLEK2 CAPZA1 ZFP30 ZNF250 BEAN1
NRIP3 EIF3D CLIC1 RPL38 TAGLN3 CTNNBL1 POPDC2 TMEM208 MCL1 ZG16 CIAO2B TAF1A CUTA IL33 TUBA1B FTCD CCDC51 PAIP1 CTAGE1 AIPL1 TIMP1 FABP3 PHB2 NEURL1 PNMA1
GJA4 CFAP68 SPINK4 IARS1 DAD1 SEC61G ZSCAN9 GINS2 RREB1 GCK RRP9 AQP1 VTI1B STAU1 METTL2B CNTN5 POLR2J HINT1 DCTPP1 INTS9 GAN SNRNP40 NPIPB3 MYOZ3 ERP44
LRCH1 ABCC3 PARK7 AMELX LINC00623 TCN1 ZIC4 SPARCL1 TUBGCP4 MSTN ACTR10 SERPINB8 GSC2 SNRPA TRPC5 APRT MED17 ZNF157 ELOB FCRL2 RPL12 CA2 ZNF224 MRPL4 DPM3
PNMT SLCO4A1 CDK5RAP1 IFNA10 RRP15 SH3GL2 CD84 ZNF154 SUPT3H PLEKHA2 CNR1 AMPD1 PRMT5 H3-3B GPR31 ZNF430 SAA3P CAPN9 PAPPA2 MARK3 CCL16 SNRPD3 LINC00588 ADAM7 CCT5
KRT8 PSMD4 PSMB7 FOXE1 UBE2D4 TPI1 MLXIPL LIPG BCAN PSMG2 FZD10 TUBB2A CXCL14 HNRNPU KCNA1 CDA RNF128 PCDHGB4 PSMC1 MIR9-1HG IL2 SH3BGRL3 TAF1 DSCR4 MED27
MTHFD1 TMPRSS11E ELMO2 ZBTB6 PSMA3 OR3A2 CSN1S1 SEL1L HOXD13 SPPL2B IL3 MFAP4 CCNB1 CANT1 CEP295 ZNF174 CRB1 OGFOD1 ACTR3 GSTM5 PPP1R14D WNT2B ATP5PF RALGPS2 PLTP
CCNJL CST1 MARCKSL1 NPVF MAP3K5 SNRPE TTC9 SEPTIN4 JUN OR2B2 APLNR CBFA2T3 PID1 TNN UBFD1 BTF3 GMEB1 SPP1 SRSF5 PPP1R12B HLA-DRB1 NOVA1 ZNF665 COX4I1 PRY
ORC6 PFDN2 TAC1 PTHLH KBTBD2 OR2B6 CNBP LAMC3 IFNA16 ATP5IF1 RAVER2 CYP3A4 UNC50 IGBP1 HNRNPK HAUS7 MARCHF1 SPTB PNP
